Organism: Homo sapiens
Source: Enrichr library LINCS L1000 Chem Pert
Set type: genes differentially expressed after treatment with a drug or compound
Resource: https://clue.io/

Up-regulated or higher (30):
- DR1 (down-regulator of transcription 1)
- NPRL3 (NPR3 like, GATOR1 complex subunit)
- GRM4 (glutamate metabotropic receptor 4)
- ZNF783 (zinc finger protein 783)
- PROS1 (protein S)
- CDH3 (cadherin 3)
- ZNF79 (zinc finger protein 79)
- ALDH4A1 (aldehyde dehydrogenase 4 family member A1)
- CGREF1 (cell growth regulator with EF-hand domain 1)
- AP1S1 (adaptor related protein complex 1 subunit sigma 1)
- BIRC2 (baculoviral IAP repeat containing 2)
- ASRGL1 (asparaginase and isoaspartyl peptidase 1)
- BET1 (Bet1 golgi vesicular membrane trafficking protein)
- DENR (density regulated re-initiation and release factor)
- EPB41L1 (erythrocyte membrane protein band 4.1 like 1)
- ABCA4 (ATP binding cassette subfamily A member 4)
- C2CD5 (C2 calcium dependent domain containing 5)
- CAPRIN1 (cell cycle associated protein 1)
- ADRA1A (adrenoceptor alpha 1A)
- CDK4 (cyclin dependent kinase 4)
- ALB (albumin)
- ZNHIT2 (zinc finger HIT-type containing 2)
- ZNHIT6 (zinc finger HIT-type containing 6)
- PTK2B (protein tyrosine kinase 2 beta)
- ACTG1 (actin gamma 1)
- ACTR1A (actin related protein 1A)
- TLCD3A (TLC domain containing 3A)
- GTF2H3 (general transcription factor IIH subunit 3)
- ALDOB (aldolase, fructose-bisphosphate B)
- ZPBP (zona pellucida binding protein)

Down-regulated or lower (16):
- ARMH3 (armadillo like helical domain containing 3)
- CEP68 (centrosomal protein 68)
- COPZ2 (coat protein complex I subunit zeta 2)
- CREBBP (CREB binding lysine acetyltransferase)
- DNPH1 (2'-deoxynucleoside 5'-phosphate N-hydrolase 1)
- DPP4 (dipeptidyl peptidase 4)
- DPY19L2P2 (DPY19L2 pseudogene 2)
- EED (embryonic ectoderm development)
- ENSA (endosulfine alpha)
- HLA-DRB6 (major histocompatibility complex, class II, DR beta 6 (pseudogene))
- ITCH (itchy E3 ubiquitin protein ligase)
- KIR3DL1 (killer cell immunoglobulin like receptor, three Ig domains and long cytoplasmic tail 1)
- MIA2 (MIA SH3 domain ER export factor 2)
- OR7A5 (olfactory receptor family 7 subfamily A member 5)
- PCBD1 (pterin-4 alpha-carbinolamine dehydratase 1)
- XBP1 (X-box binding protein 1)

Gene list: CPC006 A549 6H-amiodarone hydrochloride-10.0
